# LRRIQ3

Organism: Homo sapiens
Source: Harmonizome dataset LINCS L1000 CMAP CRISPR Knockout Consensus Signatures
Set type: gene perturbation
Association: gene-gene associations by differential expression of gene A following perturbation of gene B
Measurement: gene expression by L1000 assay

leucine-rich repeats and IQ motif containing 3.  (NCBI Entrez Gene Database, 127255)

Increased expression (250):
EIF5A, CD40, GNAS, PBX1, DNAJA3, CA2, WDR7, PLA2G4A, SPARC, SFRP1, MYBL2, CYB5R2, KRT18, ACP2, ADAMDEC1, RNF130, CADM1, MAP7, TFAP2C, TPM2, STAT3, DPYSL3, PRMT1, PRKACB, PTK2,
BCL11A, PRPF4, USP13, SLC26A2, IDH2, MBOAT7, SOSTDC1, DLK1, LRBA, GARS1, DSC2, BEX3, SIK1, TRPS1, NRGN, GREM1, RAD23B, NEBL, TWF2, SDC2, CXCL9, BAX, PLCB1, IFRD2, TMEM204,
TSEN34, SNRPB, STXBP2, MPZL2, LIMCH1, SCNN1A, TCF4, SOX11, DLST, AP2M1, FOXG1, OSBPL11, AURKB, RGCC, ARNT2, EEF1A2, FABP7, SPHK1, MN1, GFUS, ZNF750, DCAF10, KCNN4, SDC4, HECA,
CDH13, ID1, DACH1, PDE2A, NMU, XIC, ADGRE2, C1RL, ARHGEF4, DRAM1, MSMO1, CALML5, FZD1, PEG3, SIRT3, TMEM45A, BSPRY, RGS13, UBE2E3, NUAK1, LYPD3, PRAME, SDC1, HCRT, TMEM165,
SGK1, ADCY3, MFAP5, PCSK1N, PDE10A, CYFIP1, PCLO, CCDC47, AREG, PHB2, SEMA3C, RBM38, CDS1, EDN3, ZNF512B, ATP9A, LCP1, TIMP3, TFRC, PDZD2, ZNF331, FAM114A1, GNAI2, SLC6A8, PDE4B,
CREBL2, MLF1, DSE, NFIB, TLE4, SREBF1, ART3, DGKZ, MB, PTGIS, FASN, SMCO4, NDFIP1, PHACTR2, MICAL2, EOGT, SLC31A2, H1-0, CD52, C1QA, PRELID3B, COQ2, CD27, UBE2S, FBN2,
SPINT2, CAMK2N1, GNPTAB, FXYD6, ECPAS, PDLIM2, FBLN5, MANSC1, ETHE1, ACAA1, TSPAN13, PPP2R5C, U2AF1, FABP4, SOBP, NDN, ALCAM, FBXO21, RIPOR2, ASF1B, MSL1, IL13RA1, KIF2C, KLF9, PRKD3,
UBL4A, NCOA1, KRT13, BCL6, UGT2B17, KRT7, AKAP8, TRIB3, MOXD1, MGAT4B, PLEKHA1, PPP2R1A, CXCL12, CLCA2, PSMC3, DHTKD1, A2M, ELK3, ISOC2, IRAK3, R3HDM4, RASSF2, ORC1, GPSM2, GLTP,
CX3CL1, MCM2, DHRS2, LDLRAD4, HMBS, ST6GALNAC5, LMO2, TNIP1, FCN3, FBXO11, TNS1, FCHSD2, IGSF3, PDAP1, NAA15, MARF1, MYH2, SLC2A4RG, CXCR5, MAP3K7, UGP2, MAN1A2, TGM2, SLCO4A1, SLC24A3,
NUCB1, ATP10D, PNMA8A, VPS72, POLD1, NID1, ELF5, P2RY14, PACSIN2, DAP, TSC22D1, TCF7L1, UBE2M, PHF20, BFAR, FEZ1, TRIM14, QKI, RFTN1, FAIM, DCTD, ADGRG6, TNS3, UBXN7, ISG20

Decreased expression (250):
CHAC1, TIMM22, CXCL8, AHNAK2, CCL20, LCN2, HSPB8, DKK1, NAV3, SPINK1, TCN1, NEFH, STEAP1, ASS1, PLAAT3, AKR1C2, ALOX5, SERPINB2, S100A11, GADD45A, BEX1, AKR1C3, G0S2, TSPAN8, NFATC3,
PIR, MMP1, VEGFA, ATF3, IFI6, H2BC5, CYP1B1, BAMBI, CTSG, LGALS3, MLPH, BTG1, BAG2, CNPY3, DDIT3, GPX2, IFI27, RAMP1, APOD, CNN3, S100A4, OLFML3, PLA1A, CD320, MATN2,
AKR1C1, IFI44L, OGT, NTS, CCNA1, RALB, ABCG2, REG1A, CXCL3, HSPA6, PTN, TFF3, CX3CR1, DPP4, CTH, ALOX5AP, COLEC12, AOC1, CDKN2A, CXCL1, SPON2, AGR2, SORD, C1GALT1, WT1,
PMEL, CD69, SQSTM1, S100A10, DEFB1, NPR2, RPS27L, NOTCH2NLA, ITGA4, UCHL1, GATA6, SFRP4, TSPAN7, STK26, RRS1, HSPA1A, TDO2, SLC4A4, ISG15, ASPA, SPTBN1, DUSP5, PCDH9, SNAI2, IRS1,
RSRP1, PLAAT4, MYO1B, TUBB2A, MAP1A, CASP1, SSB, CRYAB, OGA, LUC7L3, TRIB2, FCGBP, TMEM185B, ADIRF, AGT, PSMD4, MXRA8, RABGGTB, TSPAN3, RAP2B, DKFZP586I1420, RCBTB2, LGALS3BP, ANK2, NECTIN3,
CNTN1, ALDH1A2, GSR, TSPO, NEAT1, LGR5, NSUN5P1, CCL2, MX1, CYP1A1, MDM2, NMB, SOX4, RGS4, SMS, SRC, PDGFA, RNASE1, HAS2, CEACAM6, CAV1, LGALS13, SCGB1D2, TWIST1, GLDC,
HP, PRSS23, CXCL2, FABP5, USP32P2, POSTN, DMTF1, PGGHG, AAMDC, CCNA2, KLK11, PPM1H, OAS1, S100P, MID1, LIF, STC2, IFIT1, HMGCS1, NSUN5, SERPINH1, RCAN1, CDK5RAP3, H2BC12, SLC2A6,
ERBB3, DCLK1, ZDHHC11, IER5, ANXA4, MRPS30, BCHE, CCL4, CYTH1, HSPA2, ASNS, ANXA2, GCNT3, MYRF, STS, H2BC9, REC8, NDRG1, CD3D, COL14A1, S100A9, GDF15, GBA1LP, RRAGA, FRS2,
AP1S2, CDKN1A, ATP8B1, ABCA8, GCLM, NAMPT, STC1, EMP3, CA12, GJA1, CALCA, BIRC3, LEF1, PAMR1, PSAT1, CHRNA3, IFIT3, F2RL1, MAFG, PROS1, CFB, PAGE4, GLOD4, IGFBP4, CPA3,
SNHG32, ARHGEF2, PNN, SLCO1B3, ROR1, PI3, MAT2A, PLPP1, JAG1, CD248, KLRK1, TGFB3, H2AC6, RNASET2, CAPN3, SRSF10, DUSP10, MAFB, WSB1, ITM2A, PLK2, CDH11, PHLDA3, ADGRG2, CLIC4

Link: https://ncbi.nlm.nih.gov/gene/127255
